# CPC014 MCF7 24H-v2264-10.0

Organism: Homo sapiens
Source: Enrichr library LINCS L1000 Chem Pert
Set type: genes differentially expressed after treatment with a drug or compound
Resource: https://clue.io/

Up-regulated or higher (135):
DSG2 RAB14 CUL4B ZNHIT3 CTRB2 CRLF1 INTS9 ABHD17B CNPY4 CYLD PEA15 ZNHIT1 LOC145678 ZSCAN12 APEH ADAM17 COMMD8 FAH PROS1 LDLRAP1 ENSA CHD8 CHRNA4 JPT2 ZNF783
MAP2K2 COL11A1 ZRSR2 ARF6 BCLAF1 GABPB1 IDH1 MEIS3P1 DLGAP4 EDEM3 MIA2 ZNF79 HAVCR1 ITPR1 H2BC8 ZYX CBFA2T2 BNIP2 POLR2I ADAP1 ZNRF4 KDM6A GTPBP1 ADAM8 GLE1
PIGB CNOT6 COPZ1 GRN ARHGEF10 ZNF84 LINC00574 GINS4 ARHGAP28 PWP1 EXTL2 MTCL2 ATG4A APMAP OGFOD1 NCR3 EAF2 ZNF93 IFNGR1 PLEKHH3 SYNRG AKR7A3 ABL1 ZNHIT2 CARS2
BATF ISG20 IFT22 ITGA2B PRPF18 ADA IFT122 CFAP68 MACF1 ABCD3 NBR1 GNAI3 IL16 MVB12B ZNHIT6 ZPBP KAT8 GOLGB1 ZP2 CEP57 HDGFL3 NPTN ACAD8 CLU CR2
ATRAID ADGRE5 RAB11A HSF4 ADRA1A ITGB2 IDH2 POU5F1P4 CRIPT OTOF ACAA2 DTNA KRT31 ZNF83 MTMR7 HRC ZNF787 ZNF821 KIAA0509 FBXL6 NPM1 NCR1 ZZEF1 HTR5A BHLHE40
NRG1 SCYL3 DSN1 AOX1 ZSCAN16 ZNF768 PLPBP BAZ2A HTR3A CEP68

Down-regulated or lower (133):
- RALA (RAS like proto-oncogene A)
- PRB1 (proline rich protein BstNI subfamily 1)
- BCL6 (BCL6 transcription repressor)
- FOLH1 (folate hydrolase 1)
- ABHD5 (abhydrolase domain containing 5, lysophosphatidic acid acyltransferase)
- PIP4K2B (phosphatidylinositol-5-phosphate 4-kinase type 2 beta)
- CAPRIN2 (caprin family member 2)
- ST3GAL5 (ST3 beta-galactoside alpha-2,3-sialyltransferase 5)
- CCT7 (chaperonin containing TCP1 subunit 7)
- DPT (dermatopontin)
- TNIP1 (TNFAIP3 interacting protein 1)
- TM9SF3 (transmembrane 9 superfamily member 3)
- GREM2 (gremlin 2, DAN family BMP antagonist)
- FLAD1 (flavin adenine dinucleotide synthetase 1)
- MYL9 (myosin light chain 9)
- DIAPH2-AS1 (DIAPH2 antisense RNA 1)
- ABCG1 (ATP binding cassette subfamily G member 1)
- B3GALT1 (beta-1,3-galactosyltransferase 1)
- ANK1 (ankyrin 1)
- LBR (lamin B receptor)
- PTPRK (protein tyrosine phosphatase receptor type K)
- DYNLL1 (dynein light chain LC8-type 1)
- HCG4 (HLA complex group 4)
- GAPDH (glyceraldehyde-3-phosphate dehydrogenase)
- BRCA2 (BRCA2 DNA repair associated)
- BCL10 (BCL10 immune signaling adaptor)
- ACTB (actin beta)
- EXOC7 (exocyst complex component 7)
- RAI14 (retinoic acid induced 14)
- ATP5PF (ATP synthase peripheral stalk subunit F6)
- CES3 (carboxylesterase 3)
- GTF2A2 (general transcription factor IIA subunit 2)
- BLK (BLK proto-oncogene, Src family tyrosine kinase)
- CFHR4 (complement factor H related 4)
- ADAMTS7 (ADAM metallopeptidase with thrombospondin type 1 motif 7)
- CELA2B (chymotrypsin like elastase 2B)
- GNG11 (G protein subunit gamma 11)
- LSR (lipolysis stimulated lipoprotein receptor)
- EVA1B (eva-1 homolog B)
- CD7 (CD7 molecule)
- GREM1 (gremlin 1, DAN family BMP antagonist)
- APOC4 (apolipoprotein C4)
- GPD2 (glycerol-3-phosphate dehydrogenase 2)
- ATP2A3 (ATPase sarcoplasmic/endoplasmic reticulum Ca2+ transporting 3)
- WIPI1 (WD repeat domain, phosphoinositide interacting 1)
- DECR1 (2,4-dienoyl-CoA reductase 1)
- TIMELESS (timeless circadian regulator)
- BAIAP2 (BAR/IMD domain containing adaptor protein 2)
- BZW1 (basic leucine zipper and W2 domains 1)
- ATF7IP (activating transcription factor 7 interacting protein)
- LAGE3 (L antigen family member 3)
- CALCRL (calcitonin receptor like receptor)
- B4GALT7 (beta-1,4-galactosyltransferase 7)
- PLSCR1 (phospholipid scramblase 1)
- COPB2 (coat protein complex I subunit beta 2)
- CHD3 (chromodomain helicase DNA binding protein 3)
- RAB27A (RAB27A, member RAS oncogene family)
- DNASE2 (deoxyribonuclease 2, lysosomal)
- WNT6 (Wnt family member 6)
- CDKN1A (cyclin dependent kinase inhibitor 1A)
- HAND2 (heart and neural crest derivatives expressed 2)
- CARHSP1 (calcium regulated heat stable protein 1)
- CAPN3 (calpain 3)
- DHX9 (DExH-box helicase 9)
- CALML3 (calmodulin like 3)
- ILRUN (inflammation and lipid regulator with UBA-like and NBR1-like domains)
- GOSR2 (golgi SNAP receptor complex member 2)
- AMD1 (adenosylmethionine decarboxylase 1)
- CXCL2 (C-X-C motif chemokine ligand 2)
- HADHB (hydroxyacyl-CoA dehydrogenase trifunctional multienzyme complex subunit beta)
- KIF14 (kinesin family member 14)
- SYPL1 (synaptophysin like 1)
- ACOX3 (acyl-CoA oxidase 3, pristanoyl)
- CD46 (CD46 molecule)
- SATB1 (SATB homeobox 1)
- TOPBP1 (DNA topoisomerase II binding protein 1)
- CLN3 (CLN3 lysosomal/endosomal transmembrane protein, battenin)
- TNFRSF21 (TNF receptor superfamily member 21)
- DPY19L1 (dpy-19 like C-mannosyltransferase 1)
- DNAH17 (dynein axonemal heavy chain 17)
- MNAT1 (MNAT1 component of CDK activating kinase)
- BABAM2 (BRISC and BRCA1 A complex member 2)
- ABCD1 (ATP binding cassette subfamily D member 1)
- ALDH6A1 (aldehyde dehydrogenase 6 family member A1)
- FBRS (fibrosin)
- DUT (deoxyuridine triphosphatase)
- AP3B1 (adaptor related protein complex 3 subunit beta 1)
- AGK (acylglycerol kinase)
- GAP43 (growth associated protein 43)
- ELK4 (ETS transcription factor ELK4)
- CYP20A1 (cytochrome P450 family 20 subfamily A member 1)
- BBLN (bublin coiled coil protein)
- DTX3 (deltex E3 ubiquitin ligase 3)
- DSP (desmoplakin)
- DUSP3 (dual specificity phosphatase 3)
- CTRL (chymotrypsin like)
- CYP1A1 (cytochrome P450 family 1 subfamily A member 1)
- CD3G (CD3 gamma subunit of T-cell receptor complex)
- ERG (ETS transcription factor ERG)
- ARRB2 (arrestin beta 2)
- DYNC1LI2 (dynein cytoplasmic 1 light intermediate chain 2)
- EIF4A1 (eukaryotic translation initiation factor 4A1)
- ALDOC (aldolase, fructose-bisphosphate C)
- ATG5 (autophagy related 5)
- ADAM5 (ADAM metallopeptidase domain 5 (pseudogene))
- ARHGAP35 (Rho GTPase activating protein 35)
- DNAJC4 (DnaJ heat shock protein family (Hsp40) member C4)
- CNOT4 (CCR4-NOT transcription complex subunit 4)
- GRN (granulin precursor)
- ASGR2 (asialoglycoprotein receptor 2)
- EGFR (epidermal growth factor receptor)
- FKBP14 (FKBP prolyl isomerase 14)
- CD4 (CD4 molecule)
- FOXK2 (forkhead box K2)
- EEF1D (eukaryotic translation elongation factor 1 delta)
- FMO2 (flavin containing dimethylaniline monoxygenase 2)
- ARTN (artemin)
- RPS6 (ribosomal protein S6)
- APOOL (apolipoprotein O like)
- ANKRD2 (ankyrin repeat domain 2)
- CASKIN2 (CASK interacting protein 2)
- FST (follistatin)
- H1-10 (H1.10 linker histone)
- ZNF132 (zinc finger protein 132)
- PGGHG (protein-glucosylgalactosylhydroxylysine glucosidase)
- TMEM109 (transmembrane protein 109)
- ADCY1 (adenylate cyclase 1)
- APOF (apolipoprotein F)
- BBIP1 (BBSome interacting protein 1)
- NNT (nicotinamide nucleotide transhydrogenase)
- BCL2 (BCL2 apoptosis regulator)
- CAMSAP1 (calmodulin regulated spectrin associated protein 1)
- FLT1 (fms related receptor tyrosine kinase 1)
